# Hydroxyfasudil

Organism: Homo sapiens
Source: Enrichr library LINCS L1000 Chem Pert Consensus Sigs
Set type: genes differentially expressed after treatment with a drug or compound
Resource: https://maayanlab.cloud/sigcom-lincs/#/Download

Up-regulated or higher (247):
ADA2, ADAM10, ADIPOR1, AGR2, AK1, AKAP9, ALDH1A1, ALDH1A2, ALDH3A1, ALDH3A2, AP1S1, ARID1A, ARPC1A, ASCL1, ASPM, ATP1A1, ATP2A2, ATP2B4, ATP6V0E2, ATP6V1D, AUTS2, B3GNT2, BPIFA1, BTBD3, CADM1,
CAPNS1, CCNA2, CCNG1, CCR2, CD2, CD200, CD46, CD69, CD9, CDC20, CDC25B, CDK1, CDK4, CENPF, CEP55, CHAC1, CHGB, CLIP3, CLTC, CNN1, COL4A2, COPS4, COPS7A, CORO1A, CTDSP2,
CTSB, CTSZ, CUL1, CUX1, CXCL13, DCPH1, DEFA5, DES, DESI2, DHFR, DHRS3, DICER1, DLD, DLST, DSTN, DUOX2, ELAVL1, EMP1, ENO2, ENPP2, ETHE1, FASTKD5, FBLN1, FBXO11, FHL1,
FIS1, FKBP1A, FMOD, FOXA2, FOXF1, FUCA1, GALNT12, GATA6, GBP2, GINS2, GLUL, GMPR, GPI, GPNMB, GPX3, GRAMD4, GRK5, GSR, GYS1, HDHD5, HIP1, HLA-DPA1, HNRNPA0, ID3, IDH2,
IDH3A, IDH3B, IFI16, IGFBP2, IGFBP5, ITGAE, JAM3, KCTD12, KDELR1, KIAA0232, KRCC1, KRT13, LAMA4, LEF1, LMNB1, LPAR6, LPXN, MAPK1, MAVS, MBTPS1, MECOM, MED24, MEX3D, MFAP4, MGP,
MKKS, MKNK1, MLF2, MMP12, MN1, MPPED2, MREG, MRPS2, MSRB2, MYH2, NDNF, NEUROD1, NGRN, NHERF1, NLRP2, NMD3, NRP1, NT5DC2, OLFM1, OS9, PAEP, PAFAH1B1, PAXIP1, PCNA, PDAP1,
PDE4DIP, PDSS1, PEX5, PFKM, PGAM1, PGD, PHB2, PHC1, PIN1, PITX1, PKM, PLA2G2A, PLCB1, PLTP, PNMA1, PODXL, POLR2J, PPP1CA, PRC1, PRDX2, PRRC2B, PRRX1, PSG5, PSMD3, PSMF1,
PTGIS, PUDP, PVALB, RAB25, RAB5C, RAD23B, RALGPS1, RASA4, REG1A, REG1B, REG3A, REPIN1, RETREG1, RFC2, RGCC, RIPK4, RNF11, RPS6KA2, S100A10, SCNN1A, SERPINF1, SET, SFTPA2, SIRT3, SLC24A3,
SLC27A3, SLC37A4, SLCO4A1, SMAD1, SNRPB, SOX17, SPON1, SPRR3, SRC, SRSF1, STAP1, STMN1, SULF1, TAF15, TBC1D16, TBL1XR1, TCAF1, TGM2, TIMELESS, TIMP3, TMEM230, TMEM243, TMPRSS11E, TMPRSS4, TMX4,
TNFRSF11B, TNNC1, TNS3, TOP2A, TPD52L1, TPI1, TPM2, TPM4, TRRAP, TSPAN1, TTC3, TUBB, UBAC1, UBE2M, UNC119B, VAMP1, VPS16, VPS28, YBX3, YME1L1, ZKSCAN1, ZNF106

Down-regulated or lower (245):
KRT17, GUCY1A1, NUDT9, ITPRID2, CLEC3B, DYNC1LI1, ARAP2, MPHOSPH6, SLPI, CD36, KRT14, RELB, OGFRL1, SOX9, TENT5A, HS2ST1, DNAJC6, CDCA4, HAUS2, SH3BGRL, MANSC1, DLK1, PPIF, ENPP1, SRPX,
PHF1, F2RL1, ELF5, SP110, TNFAIP6, FABP7, SCGB1D2, FBXW12, SPINK2, TSPYL5, ISG15, CHI3L2, STK10, PON3, PHLDA2, PDCD4, DDX3Y, SOWAHC, GOLGA8H, FOXC1, NR1D2, CST6, CLDN8, CTSW, IFI6,
IFIT1, CCL5, MT1H, ADAM8, CALML5, FMO1, PON2, SLC75A1, VIM, CYP1B1, TFPI, SPART, KRT23, TM4SF1, MGLL, KDSR, KRT7, HTATIP2, GREM1, DNAJC12, MT1HL1, PAIP1, LTF, IFIT3, MT1E,
PTGER4, DNAJB4, PIK3IP1, NAMPT, TIPARP, NVL, SCGB2A2, CLIC4, MT1G, COQ10B, ICAM2, CXADR, HOMER3, TACSTD2, PIPOX, SNAI2, SEC62, NTRK2, MAGEA6, AQP3, CCL8, SDC4, HERPUD1, TGFA, PLCG2,
HOPX, JMJD6, FTH1, IKZF1, NMI, CA6, EIF1AY, MAGEA3, SPATS2L, PSD3, CPM, SEMA6A, FRZB, RIPK2, MAFG, MAPK13, QPCT, PLAAT3, PIP, S100A2, MAFB, SERPINE2, DSC1, SGK1, LY75,
HIBCH, S100P, SERPINB9, KLF6, FGF1, RUNX3, SERHL2, TXNDC9, PRKACB, IQGAP2, TUBB2A, PLSCR3, MARCKS, RYBP, ELOVL5, SLC27A2, RASGRP3, INHBA, DDX21, KDM5D, ENPP4, AGTR1, ZNF721, DNAJA3, MT1F,
KLF11, IFIT2, ANXA5, RCN1, RPS4Y1, EGR1, TMEM45A, IFIH1, LYPD3, NPY1R, FADS2, UGT2B28, RSAD2, GATM, PDE2A, SPHK1, GTPBP8, FABP4, PDE1A, TGFBR3, OXTR, CLGN, RORA, HSPA6, NAT1,
GCH1, DAPP1, NT5E, AZGP1, CXCL14, BGN, DYSF, PUF60, BBX, APOD, PADI2, TPD52, GRB14, PARP8, PIEZO2, IFI27, NDRG2, SCG5, MCOLN1, PPARG, SLC12A2, ALCAM, SLC43A3, KYNU, KLK7,
NFIB, TDO2, DEGS1, SLC39A8, ZBTB38, SRGN, SOAT1, ANPEP, COL4A5, SOX10, RPP40, FSCN1, CXCL8, COCH, PTX3, DCLK1, BID, LIMS1, NOTCH2NLA, HERC5, PNRC1, PLIN2, ARNT2, CPB1, DHRS7,
ARHGEF40, SLC35F2, PDGFD, SCUBE2, ARHGAP15, IER5, ALOX15B, PEG3, PLAGL1, MFAP3L, CXCL12, HMGCS1, KLK5, GABRP, RAB11FIP5, HMOX1, BCAS1, MT2A, CDSN, OASL
